Gene list: Genes Up-Regulated In Influence Of Hdac4 Reduction On Expression In 9 Wk WT Mice GSE38218
Species: Homo sapiens
Database: Enrichr library HDSigDB Human 2021
Study: GSE38218
Set type: gene signatures collected for Huntington's disease research
Resource: https://www.hdinhd.org/

Genes (157):
PDLIM7, SMIM10L1, KCNIP1, MITF, HMGB2, PAM, FAR1, FAM184A, ANGPTL1, PLEKHA2, NMB, CHN2, CCN4, MAP3K1, NPPA, RMDN1, ZIC3, EDN1, UBASH3B, STOML3, CACNG5, APOLD1, IGF1, TRDN, AKR1C1,
KCNB1, GPSM2, PRDM1, RRAGD, PCP4L1, SP8, TBX21, IRS1, MEIS2, TH, GPC2, S100A5, PCBP3, RAMP1, AQP6, LIPA, IGFBPL1, RHCG, CDHR1, SHB, FAM20C, KAT2B, ARMC9, ARG2, POFUT4,
DCX, SLCO5A1, EYA4, RASA1, ITPRIPL2, TRIM62, SPSB4, RND3, DLX5, TUBA8, ANKRD29, RAB37, LGR5, CBLL1, GRIP2, DOC2GP, PACSIN2, HSPA1B, TSHZ1, AKR1C3, NCAPD2, SNORC, SFRP2, MS4A15, CREBZF,
HSPA1A, WWP1, PRM1, PELI2, PDE1C, PPP1CC, EEPD1, MTUS1, DLX6, DLX1, DEPTOR, SH3BGRL2, STARD8, ACBD7, AKR1C2, TLL1, HOMER2, TRIM67, FRMD3, TUBB6, FBXO3, SEC14L1, PPTC7, F12, GPSM1,
REP15, HEY2, AMPD2, GRM4, AFAP1L2, LRRTM3, LHFPL6, SCUBE2, CYS1, CRY1, SOX4, NAV2, PKNOX1, NTN4, TMPO, FASTKD3, RASSF4, SPX, PBX3, TMOD1, ABLIM3, IGSF3, ARHGAP22, STK38L, CBLL2,
CDCA7, CPA6, ADK, PRSS23, CITED2, EML5, DENND2A, PPARGC1A, SEMA3C, HIP1, PTPRM, ABI3BP, FILIP1L, PCP4, BTG1, LIMA1, MBD2, DLX6-AS1, PPP3CC, SNX7, SVIL, CSDC2, AKR1C4, DLX2, SPON1,
KANK3, SALL3, LRG1, KCTD14, COL24A1, EOMES, SHISA3
